Gene list: AD-94-EX35_10uM
Species: Homo sapiens
Database: Harmonizome dataset NIBR DRUG-seq U2OS MoA Box Gene Expression Profiles
Description: Dose=10uM, Pretomanid (Novartis, 456199)
Link: https://pubchem.ncbi.nlm.nih.gov/compound/456199
Set type: drug perturbation
Association: gene-drug perturbation associations by differential expression of gene following drug perturbation
Measurement: gene expression by RNA-seq

Increased expression (10):
CCNI PRR11 PLIN3 COX8A SMARCC2 VPS72 LMNA SOX4 TXN2 TRAM2

Decreased expression (7):
- SF3B6 (splicing factor 3b subunit 6)
- ZNF740 (zinc finger protein 740)
- NFKBIA (NFKB inhibitor alpha)
- MAGED1 (MAGE family member D1)
- LRRC37B (leucine rich repeat containing 37B)
- MYL6 (myosin light chain 6)
- CDKN3 (cyclin dependent kinase inhibitor 3)
